Organism: Homo sapiens
Source: Enrichr library RummaGEO DrugPerturbations 2025
Set type: genes differentially expressed after treatment with a drug or compound
Resource: https://rummageo.com/

Up-regulated or higher (783):
HIPK2 SORBS2 C2CD4A ZNF75D NLGN3 SSTR1 SNTB1 LIMA1 PDLIM1 UNC13B BTG2 CACNA1E MANBA SPINK5 C19orf12 CLDN11 ANO10 FBXO9 PNKD SESN3 ARMH4 COL6A3 IFT43 GAP43 FZR1
CRTAC1 MTMR11 CCDC60 TSC22D1 ARL15 IGBP1 MAGED2 GM2A ZFHX4 PLPPR5 PCDHGC3 THNSL2 TMPRSS15 APLF SIAE GABARAPL1 HDDC2 RABL2A ADAMTS12 SPATS2 S100A3 TMEM230 DRC11 SMPD1 SLC18A2
UNC79 TSPAN31 LGALS1 PNMA8A KRT72 SLC34A2 TNFRSF19 TIRAP PCCA MYO5A ADIPOQ HSBP1L1 ZC3H11B CHODL COL28A1 SLC38A1 SPANXB1 PHF21A COLGALT2 ARMH1 CDA RAB40B H3C7 CLCN4 DLEU7
GSTM3 ANKRD34A NANOS3 ARSD MBD5 ERVMER34-1 GPR137B NTM BRINP1 ETDA TP53INP1 PBX1 GARIN1A ARMC3 ARRDC4 PRUNE2 SLC9A4 EPN3 LAMC1 ITPR1 TMEM45B CTNNA2 NOD2 TM4SF1 STEAP4
MGST3 TMTC2 PARVA GPX3 VGLL4 GOLGA8B F11R ALX4 SOX9 RIMBP2 PLPP1 UBE2H TENT5C COMMD6 HSPB2 NXF2B CAPN9 PTPRU DUSP22 MAST4 SERPINB6 TXNIP CACNA1F TM4SF18 AVIL
CHD6 IGFL3 CCDC54 HS3ST4 OPTN GDF11 FAT4 FGGY HHIPL2 DUSP10 AOC1 GPR37L1 VIM BTN3A1 CACNA2D3 GOLGA7B ZNF608 CFAP96 MAGEA11 YIPF1 TRIM6-TRIM34 SH3PXD2A CEACAM6 AGPAT4 SMIM14
ODAM TXLNB MAML3 GGH SYT12 MXRA7 CADPS TCTA INSYN2A ELMO1 DCX ISL1 OVGP1 CCND1 SULT4A1 ZSWIM5 ADAMTS4 SPRY3 MOB3C SLC26A9 CUBN UBE2Z ZKSCAN1 PIK3R3 TMEM176A
DNAJB13 DAZAP2 NAP1L3 HEXIM1 KRT74 PIK3IP1 SEMA3A MANSC4 TNRC6B EBF1 NHSL2 BMF LYPD6B MBNL2 FBXL20 TSPYL1 KIF26B FBXL17 TTLL1 DTX3L PLAAT3 ASB9 FAM111A ZNF3 TNFRSF11B
ZSCAN2 FBXL2 CCDC9B SMPX PMP22 FBXO25 ATP9A ARHGEF7 CXXC1 TBXAS1 IL1R2 MVP SP8 AFAP1L2 HLCS NR2E3 ISG20 RBMS2 THSD7A IRGC BTN3A2 GNPDA1 SPTBN4 LMO2 TBC1D9
POTEA CAMK2A NRDE2 IQANK1 MYRFL NDP CATSPERG TREML4 TANC1 MPP4 KAT7 CALCOCO1 SCG5 ABAT MXD1 RASL11B TCP11L2 GRAP2 SLC35D2 H3-7 DDX60 MAP6 GPR68 CHRDL1 CRMP1
JAKMIP3 NKAIN3 ANKS1B ARLN AKR1C4 TMEM266 CA9 C1RL PRSS23 TCN1 ORAI3 DNAAF9 ENTPD1 ALPK1 ARHGEF37 STK33 ZNF425 KDM5B CLCA4 FABP6 SATB1 C9orf152 CLIC5 SLC2A12 MUCL1
CHMP1B DDC NMUR2 UNCX HEATR5B PEX11B JCAD IGFL4 TSSK3 DNAH9 HSH2D DPYSL4 CASP1 CRYAB DOCK10 OR5AK2 ATP2B4 TENM2 TPRG1L SEC14L5 DUSP6 GIPR ZNF419 MYCBP2 MICAL2
CPA5 NTNG2 ANTXR2 TSHZ2 CPNE4 CTSF APOBEC3F TNFRSF21 CYP1A1 ACSL5 TNFSF10 NQO1 PON2 TSPAN18 NIPAL3 TMEM86A WBP1L HEPACAM ANKRD37 CREBRF TSPAN1 GARIN1B HSPA12A TNFSF12-TNFSF13 ZSWIM6
ARID5B ZNF462 APCDD1 TBC1D5 GPRC5B MMP2 ZNF875 DAPL1 LPIN1 MINDY4 MAP3K8 ZNF217 KIAA1671 CAB39L AREG BBS12 PRKCSH NSG1 SNX1 ADH1C ZNF516 ZNF433 LRTM1 A3GALT2 HOXB13
PCDH17 AHCYL2 IL17RD SERPINB1 ABCA1 LAMA2 GLRX ASCL1 CFAP61 CAVIN2 BBS9 ZFYVE1 MSRB3 NREP GABARAP EPG5 CYP4F11 ELAPOR1 GSTA4 ZNF547 IGF1 DISP1 C11orf86 FZD10 PPCS
PBXIP1 PCDHB4 YPEL2 TMEM8B COL4A6 TRANK1 KRT15 TP53AIP1 RGS6 EPSTI1 HTATIP2 CPA4 PARP14 ERBB4 MASP2 CPA2 SERPINB5 PIGM IDS SLC12A6 FOLH1 TRAK1 KDM4A MAF OAZ2
DHRS12 TOB1 MANSC1 SLFN12 BASP1 HOXB8 HOXA1 PENK DYSF POSTN CSAG3 FOXO4 ZNF43 UGT1A1 SAT2 IGFN1 HBP1 PLXDC2 S100A6 SH3TC2 UBQLN2 KSR2 WSB2 BCHE PCGF3
KCNC2 GLYAT SLC2A9 INCA1 ABCC5 CPQ TUBA1A DCT L3MBTL1 ADAMTS18 SLC16A2 SELL CCDC190 HSD3B2 SLC1A6 CA6 COL4A5 FASLG PROX2 HAS2 LRMDA BTN3A3 SPAAR BTG1 FMO4
PATJ CCND2 THSD4 PRELP ZNF556 ZNF395 MLLT11 APOL2 HOXB6 TRIM5 CC2D2B PRR5-ARHGAP8 GCM1 KRT32 PHEX DYNC2I1 MYCBPAP DCST2 MKRN1 FOXL2NB MEAK7 NIPSNAP1 DOCK4 RTN1 ZBTB38
ATXN7L1 SPDYE21 RNASEL MMP23B CD44 OR5M11 PLGLB1 SPATA17 RTP4 TIMP2 ENPP2 PLPPR4 PCDHB14 RALGAPA2 PTX3 BBC3 RSPH1 RTL9 LMO4 ICA1 HEY1 ARHGEF3 PLA2G4D TOX CHI3L1
MYO5B ZBED2 PAMR1 OGT IKZF4 NATD1 POU2AF2 UGT1A6 PXK GAPT CEACAM1 FRMPD2 IL7R UGT2B10 OR5AU1 LRATD1 ATOSB DOCK3 RASSF4 SGPP2 USH1C GYG2 BARX2 LYZ UCP2
MAGEL2 DCAF5 GNG7 KCNJ10 MOAP1 PLEKHB1 DTNA FAM228B ABCG1 SLC9A2 CYLD SLC1A2 C5orf58 ACOX1 WIPI1 ENTPD3 MMRN2 MAPK10 NCALD ZNF792 ZMYND8 ECHDC2 RHBDL2 C6orf163 NDRG1
PLCH1 SRGAP1 ANKRD66 SPARC CCNDBP1 PCDHA2 APH1B KCNJ6 VPS39 IRAK2 ALDH1A1 LRRC27 MCCC1 PAH DKK3 FNBP1 KLHL24 KRT38 HECW1 VEPH1 PIPOX PAFAH2 TCTN3 IFI27 PPIC
ZSWIM7 CFAP70 FABP9 F13A1 HAPLN3 ARMC9 KRT13 ARHGAP18 NIT2 ABCA5 CCL25 TMCC3 AGPAT3 ATOSA GASK1B PRKN SHLD1 HTR3D IGFBP5 SNX33 COL24A1 CTNNB1 RINL RAB5B CREBL2
ACCS ABCA4 RFX5 RSRP1 SLC25A48 FAM13C IL23A KLHL36 DNAJC18 ATP6V0E1 IQCN SLC46A3 ANKRD1 HOXB7 CD8A IFIT3 GPCPD1 CYTH1 SLC35E2B TRO BCL2L13 ST6GAL1 PGPEP1 LDLRAD4 TMCC1
F8 ZNF155 RCAN2 LIX1L GTF2IRD2B PXMP4 TSPYL2 SAMD9 SHC3 MAP2K5 SMIM10L2B GSN SUOX SPATA24 ATXN1 EIF4G3 IL1R1 C6orf89 TLX2 ADGRG3 DHX58 KCTD21 TMC4 KCNN4 HOXB9
FHIT RAB6B TACR2 KRT20 PCK1 KL AMT NOVA2 BGN LGALS3 PARP9 RGL4 GSAP GCNT1 ATP10D SAMD12 CTSK C11orf52 BBS2 GAL3ST4 SNPH SERP2 HENMT1 TLR4 PCDHGA2
LETM2 TIPE3 PCYT1B ASAP1 BMX CSAG1 CCDC32 SLC6A16 SLFN5 IGSF22 ARSG TTC39A CALHM5 BAIAP2L2 ATP6V1G2 NEDD9 TPD52L1 THBS3 NBDY ITIH6 REPS2 KRT35 KHNYN ALDH1A3 CRYBB2
WDR93 BAZ2B KCTD10 GALNT11 MSX2 CYP2B6 RHD NTN5 FAM124B RIPK1 TP53INP2 PCDHB10 CSGALNACT1 IL3 YPEL5 PBLD BEAN1 PLCXD2 SYT15 MLLT3 NRSN1 XDH ZKSCAN2 PIR FAM120B
TDRP MGST2 B3GALT2 ABTB3 SGPL1 PHACTR1 STAT2 SLC5A12 QPCT NPC2 USP28 KRT36 IFIT2 TMEM59 BLACAT1 ZNF827 SELE ZNF334 ARSL ERV3-1 AKAP6 ING4 LGSN ZIC4 CES1
C1orf210 UNC80 SYNPR PCTP TNKS CST4 SLC13A3 SELENOP PRDM10 ZNF676 TMPRSS5 MB FXYD3 TFDP2 MAOB MAP3K7CL BDNF SEMA6A ACYP2 KLHL3 CHGB SLC6A14 ZNF367 DNAJC12 RAI2
SLC7A8 SV2B CAV1 PNRC1 C1orf54 OR51M1 RALB CLIP3

Down-regulated or lower (1238):
AADAT, AATF, ACACA, ACBD6, ACTL6A, ACYP1, ADAMTS3, ADCY1, ADD2, ADGRG2, ADIPOR2, ADNP2, ADSL, AFG2B, AFG3L2, AGO2, AHCTF1, AHSA1, AIF1L, AIRIM, AK2, AKR1C1, AKR1C2, ALDH1B1, ALDH1L2,
ALG5, ALG9, ALKBH1, ALKBH3, ALMS1, ALPG, AMOTL1, ANAPC1, ANAPC7, ANKFY1, ANKHD1, ANKRD18B, ANKRD34B, ANKRD40, ANKRD63, ANLN, ANO1, ANO6, ANP32B, AP3M2, APLN, APOLD1, ARF6, ARG2, ARHGAP11A,
ARHGAP21, ARHGEF26, ARHGEF39, ARID2, ARIH2, ARL10, ARL4C, ARL6IP1, ARL6IP6, ARMCX4, ARRB2, ASAP2, ASH1L, ASNS, ASPM, ASRGL1, ATAD2, ATF3, ATG16L1, ATG3, ATIC, ATP1B3, ATP2A2, ATP5ME, ATP5PD,
ATP6V0A2, ATP8B1, AURKA, AURKB, B4GALNT1, B4GALT5, BACE2, BAG1, BAIAP2L1, BAZ1B, BCAT1, BCL11B, BCL2, BCL2L11, BEND4, BEND6, BEND7, BEX2, BIRC5, BLM, BLMH, BMAL2, BMP3, BMP6, BMS1,
BNIP1, BOD1, BOLA2-SMG1P6, BRCA1, BRD8, BRI3BP, BUB1, BUB1B, BUB3, BUD13, BUD31, C1orf198, C1orf21, C1QBP, C2orf72, C4orf46, C5, C6orf141, C8orf33, C8orf88, C9orf40, CA2, CABP1, CACHD1, CADM1,
CALML4, CAMK1D, CAMK4, CAMSAP1, CANX, CASP2, CBL, CBX5, CCBE1, CCDC136, CCDC177, CCDC3, CCDC93, CCNA2, CCNB1, CCNB2, CCNK, CCT2, CCT4, CCT5, CCT7, CD38, CD46, CD9, CDC25A,
CDC45, CDC6, CDC7, CDCA2, CDCA3, CDCA4, CDCA5, CDCA7, CDCA8, CDH11, CDH23, CDK2, CDK2AP1, CDK5RAP2, CDKN2C, CDKN3, CDON, CDV3, CEBPG, CECR2, CENPA, CENPF, CENPI, CENPN, CENPO,
CENPP, CENPU, CENPV, CENPW, CEP152, CEP41, CFH, CGN, CHAC2, CHAF1B, CHCHD3, CHD7, CHEK1, CHN1, CHRFAM7A, CHRNA5, CHST6, CHSY1, CIAO1, CIP2A, CKAP2L, CKAP5, CKMT1A, CKMT1B, CKS1B,
CLCN5, CLMP, CLSPN, CLSTN2, CLVS2, CMPK2, CMSS1, CMTM4, CNIH4, CNNM1, CNOT9, CNTF, CNTN4, COA1, COA7, COBLL1, COL15A1, COL25A1, COL4A1, COPS3, CORIN, CORO2A, COX5A, CPSF7, CRKL,
CS, CSTF2, CTCF, CTNNAL1, CTPS1, CTSC, CTTNBP2, CUTC, CWC25, CYB5R2, CYB5R5, CZIB, DARS2, DBNDD2, DCAF1, DCLK1, DDI2, DDN, DDX42, DDX46, DDX55, DEPDC1B, DFFA, DGKE, DHDDS,
DHFR, DHX33, DHX9, DIAPH1, DIAPH3, DIRAS2, DKC1, DLGAP3, DLST, DLX6, DMBX1, DMRT2, DNA2, DNAJA4, DNAJB1, DNAJB11, DNAJB6, DNAJC1, DNAJC5, DNAJC9, DNMT1, DPYSL2, DPYSL5, DRP2, DSEL,
DSG3, DSN1, DSPP, DTL, DTYMK, DUSP12, DUT, DYNC1LI1, DYNLT2B, DZIP1L, E2F2, E2F7, E2F8, EARS2, EBNA1BP2, EDA, EDRF1, EFHD1, EFNB2, EGFR, EI24, EIF1, EIF1AD, EIF2B1, EIF2B3,
EIF2B5, EIF3B, EIF4A1, ELAVL1, ELF4, EMC7, EME1, EML5, EMSY, ENDOD1, ENO1, ENOSF1, EPB41, EPB41L4B, ERBB3, ERH, ERLIN1, ESYT3, ETS2, EXO1, EXOSC1, EXOSC10, EXOSC2, EXOSC7, EZH2,
F2R, F2RL1, FABP5, FAF1, FAM111B, FAM124A, FAM167B, FAM168B, FAM216A, FANCB, FANCD2, FANCE, FANCI, FARP1, FARP2, FAT1, FBN2, FBXO5, FDPS, FEN1, FGF13, FGF4, FGFBP3, FIP1L1, FKBP4,
FKBP5, FMN2, FMNL3, FNIP2, FOXA1, FOXE3, FOXJ2, FOXM1, FRMD6, FSTL1, FUS, FUT4, FUT9, FXYD6-FXYD2, FZD5, GABPB1, GABRB2, GABRE, GABRQ, GALNT12, GALNT14, GALNT18, GAR1, GAREM2, GARNL3,
GARS1, GART, GAS1, GDF7, GDNF, GEMIN5, GFI1, GFOD1, GINS1, GINS2, GINS3, GINS4, GJD3, GLB1L2, GLI3, GLRX3, GLRX5, GMDS, GMNN, GNB4, GNG5, GNL2, GNL3, GOLGA8H, GOLT1A,
GORASP2, GOT2, GPAT3, GPATCH4, GPC4, GPC6, GPD2, GPHN, GPR161, GPR176, GPR37, GPSM2, GRPEL1, GSPT1, GSR, GTF3A, GTPBP4, GTSE1, GUCY1A2, GVQW3, H1-0, H2AZ1, HABP2, HACD2, HADH,
HASPIN, HAUS1, HAUS4, HAUS8, HAX1, HDGF, HEATR1, HELLS, HHLA1, HILPDA, HINT1, HIP1, HJURP, HLA-DOB, HMCES, HMGA2, HMGB2, HMGCR, HMGN2, HMSD, HMX2, HMX3, HNRNPA1L3, HNRNPAB, HNRNPC,
HNRNPF, HNRNPM, HNRNPU, HNRNPUL1, HNRNPUL2, HOOK2, HPCAL4, HPGDS, HPRT1, HPSE, HS3ST1, HS3ST3A1, HS3ST3B1, HS6ST2, HSD17B6, HSD17B7, HSFX2, HSP90AB1, HSPA14, HSPA5, HSPA8, HSPE1, HSPH1, IARS1, ICE1,
IDH3A, IER5, IFNA5, IFRD1, IGF1R, IGF2BP2, IGFBPL1, IL17RB, ILDR2, ILF2, ILKAP, INAFM2, INAVA, ING1, INO80, INSIG1, INTS4, IPO5, IPO9, IQCJ-SCHIP1, IQGAP1, IQGAP3, IRF2BP2, ISCA2, ISM1,
ISOC1, ISY1-RAB43, ITGB1BP1, ITPRIPL1, JADE1, JADE3, JAG1, JMJD6, JPT2, KARS1, KAT6A, KATNA1, KAZN, KCMF1, KCNA2, KCNC4, KCNH1, KCNK2, KCNQ3, KCNS3, KCTD12, KDELR2, KDELR3, KHDRBS1, KHDRBS3,
KIF15, KIF20A, KIF23, KIF2C, KIF4A, KIFC1, KIRREL1, KIT, KLF5, KLF6, KLHL23, KMT2A, KMT2C, KMT5A, KNL1, KNTC1, KPNA2, KPNA7, KPNB1, LAPTM4B, LARP1, LARP4B, LBR, LCMT2, LDHA,
LDLR, LEAP2, LGI2, LHX2, LITAF, LMNB1, LMTK2, LNP1, LONRF1, LONRF2, LONRF3, LOXL3, LPAR1, LPAR3, LPCAT1, LPL, LRATD2, LRIG1, LRIG3, LRP11, LRP8, LRR1, LRRC1, LRRC59, LRRC8C,
LTV1, LYAR, M6PR, MACF1, MACROH2A1, MAGOHB, MAP1B, MAP3K21, MAP3K4, MAP3K5, MAPK4, MAPKAPK5, MARCHF3, MARS2, MAT2A, MATN2, MBD4, MBNL3, MBOAT1, MCAM, MCEE, MCIDAS, MCM10, MCM3, MCM4,
MCM6, MCM8, MCMBP, MCOLN3, MCTP1, MCUB, MCUR1, MDN1, MEA1, MED12L, MED13L, MED8, METTL16, MICB, MIPEP, MKI67, MLKL, MLXIPL, MMAB, MMACHC, MMP12, MND1, MOCOS, MORC2, MOXD1,
MPP3, MRGPRX3, MRM2, MRPL11, MRPL15, MRPL18, MRPL37, MRPL40, MRPL48, MRPL51, MRPL58, MRPL9, MRPS15, MRTO4, MSH6, MSL2, MT1M, MTARC1, MTFR2, MTHFD1, MTHFD1L, MUSK, MYBL2, MYCBP2, MYH10,
MYH15, MYO10, MYO19, MYO1D, MYO3A, MYOCD, NAAA, NAB1, NANOS1, NANP, NANS, NASP, NAV1, NBAS, NBPF10, NBPF14, NBPF19, NBPF26, NCAM1, NCAPD2, NCAPD3, NCAPG, NCAPG2, NCAPH, NCR3LG1,
NDC1, NDC80, NDRG2, NDUFA6, NDUFB6, NDUFS4, NEIL3, NEK2, NEK4, NELL2, NEMP2, NEURL1B, NFATC3, NFIB, NFIL3, NFKBIZ, NFU1, NFX1, NGRN, NIBAN1, NID1, NLRP2B, NME1, NME1-NME2, NME9,
NMU, NOCT, NOL7, NOLC1, NOM1, NONO, NOP56, NOP58, NOTCH2, NOTCH2NLB, NPIPB13, NPM1, NPNT, NPRL3, NR2C2AP, NR2F2, NR3C1, NSD1, NSD2, NSMCE4A, NSUN2, NT5DC3, NTAN1, NUDC, NUP153,
NUP155, NUP160, NUP205, NUP62CL, NUP88, NUP98, NUSAP1, NVL, ODF2, OIP5, ONECUT1, ONECUT2, OPRK1, OR2I1, OR9Q1, OSBPL3, OSBPL6, OSGEP, OTUD3, OXNAD1, P2RY1, PA2G4, PABPC1, PABPC4, PACC1,
PAICS, PALLD, PALM2AKAP2, PAQR5, PAQR9, PARL, PARM1, PARP1, PATL1, PAX6, PAXIP1, PBX3, PCBP2, PCDH10, PCDH9, PCID2, PCLAF, PCLO, PCNA, PCOLCE2, PDCD5, PDE8A, PDHA1, PDIA6, PDLIM3,
PDP2, PDSS1, PEA15, PEG10, PET117, PFDN6, PFKP, PGBD4, PGBD5, PGK1, PGM1, PGM5, PHACTR4, PHF5A, PHF7, PIF1, PIGL, PIGU, PINX1, PITPNC1, PKD1L3, PLAUR, PLEK2, PLP2, PLPBP,
PLSCR1, PLXNC1, PMAIP1, PMEPA1, PNPLA5, PODXL, POGLUT2, POLA1, POLA2, POLD3, POLE2, POLE3, POLG2, POLH, POLK, POLR1B, POLR1D, POLR1E, POLR2H, POLR3C, POLR3K, POPDC1, POU3F3, PPARGC1B, PPFIA1,
PPFIBP2, PPIA, PPIE, PPIH, PPM1G, PPP1R16B, PPP2R2D, PPP4R1, PPT1, PPY, PRC1, PRDX4, PRELID3A, PRIM1, PRIMA1, PRKCD, PRKCQ, PRKDC, PRMT5, PROSER1, PRPF3, PRPF4, PRPS1L1, PRR11, PRRC2C,
PRRG3, PRSS12, PRSS2, PRSS21, PSAT1, PSMB2, PSMB7, PSMC2, PSMC3, PSMC3IP, PSMC5, PSMD11, PSMD7, PSME3, PSMG1, PSPH, PTCHD4, PTDSS1, PTGER2, PTMA, PTN, PTPN14, PTTG1, PUDP, PUM3,
PYDC1, QTRT2, RAB15, RAB39A, RAB8A, RABEP1, RABEPK, RACGAP1, RAD23B, RAD51, RAD51B, RAD51C, RAD51D, RAD52, RAD54L, RAI14, RAMP2, RAN, RANBP1, RAPGEF5, RASEF, RASGEF1B, RASSF2, RBBP8, RBL1,
RBM17, RBM22, RBM28, RBM3, RBP7, RBX1, RCC1, REEP1, REG1A, REPS1, REXO5, RFC2, RFC4, RFC5, RFT1, RFTN1, RFWD3, RHNO1, RIBC2, RIMS2, RIOK1, RMDN3, RMI2, RNASE3, RNASEH1,
RNF144A, RNF157, RNF169, RNF24, RORA, RPF2, RPIA, RPL17-C18orf32, RPL30, RPL38, RPN1, RPS13, RPS26, RPS7, RPSA, RRH, RRM1, RRM2, RRP1B, RRP8, RRS1, RUFY1, RUMY1, RUMY3, RUVBL1,
RXYLT1, RYR1, SAAL1, SACK1D, SAE1, SAMHD1, SAP30, SARS1, SATB2, SCD, SCMH1, SCN8A, SDC4, SDHB, SDSL, SEC11C, SEC14L3, SEH1L, SENP1, SEPHS1, SEPTIN3, SEPTIN8, SERPINE2, SERTAD2, SESTD1,
SETD5, SETD6, SF3A3, SF3B2, SF3B3, SFMBT2, SFPQ, SFRP1, SFXN2, SFXN4, SH3GL2, SHCBP1, SHISA2, SHISA9, SHISAL1, SHMT1, SHOX2, SIAH2, SIK2, SIMC1, SIPA1L2, SKA1, SKA3, SLBP, SLC16A1,
SLC16A9, SLC1A1, SLC1A4, SLC20A1, SLC25A15, SLC25A19, SLC25A21, SLC25A3, SLC25A32, SLC25A5, SLC27A2, SLC29A1, SLC35F2, SLC38A1, SLC39A14, SLC43A1, SLC47A1, SLC4A4, SLC7A2, SLC8B1, SLCO4C1, SLFN11, SLIRP, SLITRK4, SLITRK5,
SMARCC1, SMC1A, SMCO4, SMG1, SMG7, SMIM7, SMOC1, SMYD2, SNRNP40, SNRPC, SNRPF, SNRPG, SNX5, SOAT1, SOAT2, SORD, SORT1, SOWAHC, SOX1, SPAG5, SPATS2L, SPC24, SPC25, SPINK4, SPOCK1,
SPRED2, SQLE, SRPRB, SRRM1, SRSF1, SRSF2, SSRP1, ST8SIA2, STARD9, STAU1, STC2, STEAP3, STIL, STIP1, STK39, STRIP2, STT3A, STXBP6, SUCLG1, SULF2, SUPT16H, SYNE2, SYNE3, SYNJ2, SYT10,
SYT6, TADA2A, TAF15, TAF4, TAGLN2, TAS2R10, TASOR2, TBC1D1, TBC1D4, TBCCD1, TBL1X, TBP, TBX18, TCF19, TCHH, TCHP, TCP1, TENM3, TENT4A, TEX15, TEX2, TEX30, TFCP2L1, TFDP1, TFRC,
THADA, TICRR, TIFA, TIMELESS, TIMM21, TIMM23, TIMM9, TIMP3, TIPIN, TLL1, TLX1, TMC5, TMEM106C, TMEM18, TMEM209, TMEM215, TMEM255A, TMEM39A, TMEM41A, TMEM62, TMEM97, TMPO, TMSB15B, TMX2, TMX4,
TNFAIP8, TNFAIP8L2-SCNM1, TNFRSF10A, TNPO3, TOMM22, TOMM5, TOMM6, TOP2A, TOP3A, TP53BP2, TPM3, TPX2, TRA2B, TRABD2A, TRIM14, TRIM27, TRIM36, TRIM47, TRIM9, TRIP13, TRNAU1AP, TSR1, TTC27, TTC4, TTF2,
TTI1, TTLL2, TUB, TUBA1B, TUBA1C, TUBB, TUBB6, TUBGCP3, TUBGCP5, TXNDC5, TYMS, U2AF1, UBASH3B, UBE2C, UBE2D2, UBE2I, UBE2T, UBR7, UGT8, UHRF1, ULBP1, UMPS, UNG, UQCRFS1, UQCRH,
USP32, USP39, USP48, USP54, USP6NL, USP7, UTP11, UTP14A, UTP18, UTP20, UTP4, UXT, VANGL1, VCAN, VDR, VENTX, VIL1, VKORC1L1, VLDLR, VPS26C, VSX2, VTA1, WASF1, WBP11, WDR43,
WDR76, WEE1, WNK1, WSCD1, XBP1, XNDC1N, XPO5, XRCC2, XRCC6, XYLB, YARS1, YBX1, YBX3, YWHAE, YWHAH, ZBTB2, ZBTB39, ZBTB43, ZBTB8B, ZCCHC14, ZCCHC2, ZCCHC8, ZDHHC23, ZFP36L2, ZMAT4,
ZNF106, ZNF232, ZNF318, ZNF367, ZNF445, ZNF460, ZNF473, ZNF525, ZNF532, ZNF8, ZPR1, ZSCAN29, ZWINT

Gene list: GSE192870 2 V 0 PALBOCICLIB HUMAN
Study: GSE192870
